CRCGN011_HEPG2_24H:A15
Homo sapiens, Harmonizome dataset Carcinogenome Chemical Perturbation Carcinogenicity Signatures

m-phenylenediamine.2hcl 10.0 um perturbation at 24 h in HEPG2 (Carcinogenome)

Set type: small molecule perturbation
Association: gene-small molecule perturbation associations by differential expression of gene following small molecule perturbation
Measurement: gene expression by L1000 assay

Increased expression (35):
- NUDT9 (nudix hydrolase 9)
- NOTCH1 (notch receptor 1)
- MAMLD1 (mastermind like domain containing 1)
- ABCC5 (ATP binding cassette subfamily C member 5)
- CARMIL1 (capping protein regulator and myosin 1 linker 1)
- SNAP25 (synaptosome associated protein 25)
- UBQLN2 (ubiquilin 2)
- CXCR4 (C-X-C motif chemokine receptor 4)
- DENND2D (DENN domain containing 2D)
- EPN2 (epsin 2)
- FZD7 (frizzled class receptor 7)
- NFATC4 (nuclear factor of activated T cells 4)
- LOC122526780 (uncharacterized LOC122526780)
- GNAI1 (G protein subunit alpha i1)
- TIAM1 (TIAM Rac1 associated GEF 1)
- CEP57 (centrosomal protein 57)
- DMTF1 (cyclin D binding myb like transcription factor 1)
- SRC (SRC proto-oncogene, non-receptor tyrosine kinase)
- ADGRE5 (adhesion G protein-coupled receptor E5)
- JADE2 (jade family PHD finger 2)
- VGLL4 (vestigial like family member 4)
- CDPF1 (cysteine rich DPF motif domain containing 1)
- ADAT1 (adenosine deaminase tRNA specific 1)
- PDE4B (phosphodiesterase 4B)
- SHC1 (SHC adaptor protein 1)
- TCEA2 (transcription elongation factor A2)
- ADGRG1 (adhesion G protein-coupled receptor G1)
- DYNLT3 (dynein light chain Tctex-type 3)
- TXLNA (taxilin alpha)
- MTERF3 (mitochondrial transcription termination factor 3)
- TTC23 (tetratricopeptide repeat domain 23)
- SLC35A3 (solute carrier family 35 member A3)
- GPER1 (G protein-coupled estrogen receptor 1)
- POMZP3 (POM121 and ZP3 fusion)
- CASD1 (CAS1 domain sialic acid O acetyltransferase 1)

Decreased expression (14):
PRCP, KDM3A, IARS2, THAP11, ZW10, CHMP4B, MAPK13, ST6GALNAC2, GNAS, PLEKHJ1, DDX42, ACP6, LGMN, DNAJB6
